SB-525334
Homo sapiens, Enrichr library LINCS L1000 Chem Pert Consensus Sigs

Set type: genes differentially expressed after treatment with a drug or compound
Resource: https://maayanlab.cloud/sigcom-lincs/#/Download

Up-regulated or higher (246):
ADAMTS1, ADCY1, ADIRF, AGAP1, AGT, ALDH3A2, ALDH6A1, ALDH9A1, ANK2, AOX1, APMAP, ARHGAP29, ARHGAP6, ASCL1, ASPA, ATP5F1B, ATP6V0E2, B4GAT1, BBOX1, BCHE, BDH1, BIRC5, BTBD3, BUB1, C1QBP,
C3, C7, CACNA2D2, CACNB2, CAPN3, CCL19, CCNG1, CCP110, CD320, CDC20, CDC25B, CDK1, CHAC1, CHL1, CHRDL1, CHST2, CITED2, CKB, CLU, CNR1, COBL, COL6A1, COL6A2, COL6A3, CPVL,
CTSC, CXCL13, CXCL9, CYCS, DBI, DCLK1, DCT, DCXR, DDX10, DHTKD1, DLD, DPP4, EDNRB, EIF5, ELOVL6, EMX2, ENOPH1, ENPEP, ENPP2, ESPL1, EXOSC8, FAM149A, FAM216A, FASN, FHL1,
FLRT3, FMO1, FMO2, GALNT14, GBA3, GINS1, GLDC, GNAI1, GNG11, GOT1, GPI, GPM6A, GPM6B, GRB14, GYG1, HACD1, HDDC2, HGF, HLF, HPGD, HSPD1, IDH3A, IDO1, IFITM2, IFITM3,
IGFBP1, IGFBP4, IL13RA2, IMPA2, ITM2A, KAZN, KCNJ16, KIF18B, KRT13, LAMB1, LDHB, LGALS3BP, LMNB1, LPAR1, LRIG1, LRPPRC, LRRC17, LTF, MAGEA12, MAGEA3, MAGEA6, MAL, MAMLD1, MAOB, MATN2,
MCM10, MID1, MID1IP1, MLPH, MPC1, MRPL12, MRPS2, MYO5C, NAMPT, NARS2, NAV3, NEBL, NEIL3, NID2, NOP56, NPY, NQO1, NR2F1, NR2F2, NRN1, NUDT15, ODC1, OLFM1, ORC5, OXA1L,
PAICS, PAXIP1, PCP4, PDE1A, PDE4DIP, PDGFRA, PDZK1, PDZRN3, PEMT, PFN2, PGD, PHB2, PIK3R1, PITPNC1, PLAAT4, PLCB1, PLK1, PLP1, PMEL, PNN, POLR3K, PPARGC1A, PPIF, PPM1H, PRC1,
PRDX2, PREPL, PSMB9, PSMD6, PTGDS, PTGER2, PTPN3, PTPRG, PTPRM, PTX3, RAD23B, RCAN2, RCHY1, RET, REV3L, RHOBTB3, RPIA, RRS1, S100B, SCGB1D2, SCGB2A1, SCML1, SCN3A, SCNN1A, SECTM1,
SERPINB2, SERPINB3, SERPINB4, SERPINF1, SLC25A11, SLC25A5, SLC27A2, SLC27A6, SLC3A1, SLC4A4, SLCO4A1, SMARCD3, SORD, SOSTDC1, SPATS2L, SPINK5, SPRY1, SPRY2, SRPX, SRSF7, STEAP1, STUB1, SUCLG1, SYT1, TARBP1,
TARDBP, TENM1, TFPI, TFPI2, TJP2, TMEM176B, TMT1A, TOP2A, TRHDE, TSPAN4, TTC19, TYMS, TYRP1, UBE2C, UBE2S, UQCRC2, UQCRFS1, UTP18, YME1L1, ZC3H13, ZIC1

Down-regulated or lower (247):
IER3, ZNF395, JUNB, GREM1, MMP10, SYNPO, GLIPR1, SIRPA, FILIP1L, LTBP2, NDRG1, GADD45B, SFRP4, BGN, SLC2A1, KLF7, COMP, KCNN4, EPYC, PELI1, VTCN1, DEPP1, GABARAPL1, ENC1, NOX4,
TIMP3, MARCKS, PFKFB3, GRN, LOXL2, GALNT6, VDR, ELK3, SLC16A1, AREG, ITGBL1, EFEMP1, DRAM1, FAP, IRF8, LEPROT, CD44, LOX, CEMIP2, ODAM, ACAN, EOGT, LIMK2, ITGAV, ALCAM,
KRT7, ID3, TP53I3, RUNX1, PLAUR, SPINK2, ST6GAL1, MYO6, INHBA, TREM1, ADO, ACTA2, PTPRE, LMCD1, MDK, JAG1, DSE, CD52, DUSP7, MMP9, AIM2, HBEGF, MMP2, TUBA1A, CD86,
GPRC5A, NUAK1, CTSZ, CYBB, NCF2, MYH9, TGM2, SQLE, BIK, TUFT1, GSN, CSGALNACT2, TMEM45A, MYH11, VEGFA, IGFBP3, CYTH1, PLAU, IFI27, MRC2, RASGRP3, GRB10, LXN, DENND1B, SDC4,
DACT1, SIK1, SPOCK1, CYP1B1, GATA6, TUBA4A, FBN2, SERPINE1, KLF10, SMAD7, ABCC3, MICAL2, PTK2, POLD4, SDC1, DNAJB2, BPGM, ITGB2, MFAP2, MMP11, C5AR1, IFNGR2, PLEK2, NR3C1, TMBIM1,
ANOS1, PIK3IP1, ABCC5, CDKN1A, LAMC2, MAF, LIMS1, CSF2RB, P4HA1, JUP, MMD, ARAP2, MCOLN1, GABARAPL2, RNASE1, COL11A1, CEACAM6, ASPN, NRBF2, COL10A1, BHLHE41, PTHLH, FCGR2C, VCAN, STK38L,
IFI6, MAFB, PDLIM7, TNS3, RASSF2, PMEPA1, TAGLN, THBS1, ACKR3, LST1, SLC7A7, FHL2, HSPG2, ZNF532, TREM2, PGRMC2, SH3BGRL, KCNK1, CD55, SLC30A1, SFXN3, LRRC15, COL5A2, KRT81, DPYSL3,
GAS6, EFNA1, FGD6, FSTL3, OLR1, PPP1R13L, BHLHE40, EPHB2, SLC39A14, FPR3, TGFBI, CCL4, GLS, COL5A1, ISLR, KRT23, AQP9, VGLL4, AMIGO2, BASP1, EFNB2, PLSCR3, FCGR2B, DAAM1, FABP4,
KRT17, SLC31A2, NOTCH3, COL4A1, DYNLT3, SLC12A2, CDH13, SEMA3C, BCL2A1, FBN1, CDK14, COL8A2, ELF4, ADAM12, EDN1, ADGRG1, NEDD9, MN1, ITGA5, RAB11FIP1, MFAP5, MMP7, BTG1, CCN2, LDLRAD4,
TPM1, WDTC1, FAM114A1, SULF1, KCTD12, LAMB3, DKK3, GALNT10, COL4A2, ABHD4, MXI1, THBS2, COL7A1, ELN, GPX2, HEPH, TCF4, VOPP1, LBH, TPM2, PIEZO2, FOXO1
